Silenced gene: MRPS5
Species: Homo sapiens
Database: CM4AI KOLF21J CRISPRi Gene Perturbation Atlas, Harmonizome

Up-regulated genes (328):
KLHL6, PDE6C, CD80, VPS36, B3GNT4, ACOT1, F5, S100A3, RGSL1, HMCN1, APOA2, EBI3, SIAH2, RPP25L, TSGA13, CRYBA1, SERTM1, PDE5A, PRB1, PRRT1B, SLC46A3, ACTL10, GABRB1, PSAT1, AMIGO1,
STX5, KRT3, TAS2R3, NFRKB, DMRT1, FAM161A, GNGT1, NOTCH2NLB, USH1G, KIF4B, UBXN8, ENOX1, RTBDN, TMEM233, SCNN1D, ZFYVE9, KANK4, ZNF736, CCDC17, XKRX, HDAC8, SAMD15, TPPP2, SLC39A4, PLAAT3,
GNA15, IGF2R, LVRN, CYLD, CDC42BPA, IRF8, ANKRD53, RAD9B, PLA2G4D, ZNF285, DOC2B, DRC7, CSTF1, RAG1, TECTA, CFP, GJD3, PODNL1, NANOS3, CBFA2T2, S100A2, COXFA4L2, PLA2G4E, SH3TC2, DRC5,
CNP, CLDN22, CA4, NPTX2, WNT5A, SHTN1, CYP26C1, EDA, PRDM6, ISM2, MGAT4D, NFE2L1, TMEM52B, VWF, DTX2, DTNA, HES2, PIEZO1, CFAP141, PDCL2, SPARC, FAM163A, GRB10, PAFAH1B1, NPY1R,
WFDC13, MNMIP1, GPHN, TNFSF10, VCAN, OXGR1, EPHA10, CATSPERD, PTBP1, GOLGA6B, SNAI2, LECT2, SLC22A1, ZFP3, HTT, NELL2, CHRNA1, TMEM82, RNF149, PPM1M, ARHGEF33, NRROS, WDR55, LEAP2, CEP95,
FLT4, NPLOC4, TF, FYB1, ARAF, TTC36, OR52A5, TMED6, SP100, PHOSPHO1, BTG3, HYAL2, ANKRD34B, NOTO, BRINP3, MT1G, COL9A2, MUC22, TMEM272, CFAP107, DICER1, RAX, SLC7A6, ARHGDIG, FNIP1,
BEST3, SPACA9, MAMLD1, KATNAL1, TMTC1, CHCT1, ZNF343, CARD9, THBD, ACSL4, NWD1, PSTPIP1, ADAM18, SPOPL, SUFU, BDKRB2, TNFRSF17, LHFPL5, DDTL, TICAM1, PATE2, TGM1, GJD2, CAB39, LYNX1,
CCDC158, MYOC, PRSS22, RGS14, CLCF1, DUSP16, ITK, SPEF1, C8orf48, TMEM229B, IL1B, MAGEA2, ADGB, GJA4, RGS6, MLIP, SEPTIN6, DUOX2, MYBPC1, HTR3C, IER5, TTLL7, ICAM2, THSD1, PCF11,
NXNL1, F2RL2, DAB1, METTL21A, CASK, ABHD15, CXCL1, HARS2, ENO2, PCDHGB2, ACTL8, HGFAC, SPINK6, LRRC71, ABCC11, LKAAEAR1, TMPRSS4, SMIM47, ANGPTL2, BAIAP3, STARD6, ABHD1, PIRT, IFT57, LOC107986837,
NOD2, PPEF2, EYA1, TMEM232, OR56B4, HBA2, H4C11, SCRT2, NDST4, ABO, SLC2A13, SULT1A3, CACNG2, C5AR2, IRX1, COX7A1, SLC2A3, PTRH1, H4C14, TNFRSF10A, NAA11, FBLN7, AMPD1, LOX, IL15RA,
CXorf65, MT1H, PAX4, PTH2, NOX1, SMARCA2, SLC11A1, ISCA1, MYPN, ADRA1D, KCNA2, NMUR2, ZHX1, B3GALT4, HERC4, CD53, SPINK7, ZNF416, IFITM10, WBP2NL, RSPH6A, C9orf57, ANKS4B, THSD7A, CHADL,
ANKRD22, HPGD, RASSF6, EPPIN, CHMP5, PRUNE2, CD48, ZDHHC4, WSCD1, VSTM2A, AMER2, FOXN4, RUNDC3B, XAF1, UROC1, DLX1, SEMG1, SPTLC3, DDX17, LTBP2, VIT, KCNE1, PROM2, RPA4, PLEKHF1,
BMP2, TRPM7, FPR3, PTGFR, LRRIQ3, INPP5K, RPSA2, CCDC110, BTBD16, MINAR1, CGRRF1, CHRNA9, HSD17B2, ASAH2, DDX47, NR5A1, PPP1R3G, TMEM151A, RBM3, RAI2, CEL, WDR5B, ARMH2, PABPC4L, MMP10,
FRK, BABAM2, MICALL2
